# IRAK2

Organism: Homo sapiens
Source: Harmonizome dataset LINCS L1000 CMAP CRISPR Knockout Consensus Signatures
Set type: gene perturbation
Association: gene-gene associations by differential expression of gene A following perturbation of gene B
Measurement: gene expression by L1000 assay

interleukin-1 receptor-associated kinase 2. IRAK2 encodes the interleukin-1 receptor-associated kinase 2, one of two putative serine/threonine kinases that become associated with the interleukin-1 receptor (IL1R) upon stimulation. IRAK2 is reported to participate in the IL1-induced upregulation of NF-kappaB. [provided by RefSeq, Jul 2008] (NCBI Entrez Gene Database, 3656)

Increased expression (250):
CNN3, STK10, GATM, TSPYL5, PRKAR2B, RHOBTB3, FABP4, CD36, CRISP3, COL3A1, OLFM4, GOLM1, PLAT, GREM1, SYNM, C1QA, CA2, APOD, IRS2, DPYD, MEIS2, ZFPM2, SPARCL1, KCNJ2, CRABP2,
GALC, SPRY2, WT1, ATP1A2, MARCKS, GNAQ, PTGIS, SOX11, CHD7, RNASE1, ITGAM, ZEB1, PRKCA, NR2F1, CANX, PDZD2, DMXL2, LAMA4, SUB1, KCTD12, SLC24A3, NNT, SPTBN1, BEX1, RGCC,
ALDH1A3, ADGRL2, ANXA3, CELF2, SORBS1, RTN1, DLD, SVIL, C1QB, PRKCB, GAS1, NPM3, NOVA1, FAR2, NID1, WLS, NOTCH2, SLC7A7, GPM6B, REEP1, NACC2, TIMM9, PLP1, SCARB2, ANK2,
FHL1, AZGP1, EDEM3, PNMA8A, REG3A, CD163, EHF, NRIP1, ITGA6, SRSF1, SH3BGRL, FBN1, PLAGL1, HACD3, ASPH, PPP3CA, CCP110, MGLL, ITGB2, QKI, CHI3L1, WWTR1, SLC26A2, PAPSS2, ATP2A2,
PLXNC1, GBP1, IFI44L, CTSK, PANK3, NBPF10, FABP5, APLP2, NETO2, GGH, RTN3, FZD6, PNMA1, RIN2, PITX3, LCP1, STON1, CSF2RB, CALD1, FCER1G, PDZRN3, NIPSNAP2, TFRC, ABCD3, CDC42EP3,
TMED5, ZMYND11, CEP170, EREG, PAFAH1B1, TLE4, FNBP1, GALNT7, RTN2, C2CD5, CD40, ELAPOR1, PXDN, ATP11B, RPS6KA5, SUCO, MNDA, CYBB, AHCYL1, SPON1, HNMT, ZBTB18, AGPAT5, NID2, CD93,
THBS1, USP6NL, CFD, RRM2, COL1A2, KCTD3, PDLIM3, ENPP4, MAPK1, GATA6, ADD3, SLC4A4, FCGBP, KRT23, PMP22, POLE2, EIF4G1, AGR2, CDS1, MEOX2, CADPS2, PCP4, B4GALT5, PDGFD, PSIP1,
COLEC12, CPE, ANP32A, KCNK3, ID4, SOS2, ACTG2, RPS6KA2, ARID4A, ZFP36L1, DNAJB6, BEX4, ANKRD46, HMGB2, EMP1, SRGN, PTP4A1, MANSC1, HSPA9, KANK2, RARRES1, SPRY1, SNX7, CXCL12, IFI16,
TNIK, TTN, CD14, GSDMB, NEK9, CDC42EP4, CLGN, MAD2L1, ANKS1A, NPTN, PDP1, PDZD8, SFRP1, TNPO1, ARB2A, SLC16A1, SLC1A3, TCN1, EXOC5, SORL1, SERPINB8, ADORA2B, GIMAP6, CEACAM6, PIP,
NCK1, TSEN2, EXPH5, SOX9, TPD52, MS4A4A, BTBD3, WDFY3, SST, BID, ALOX5, ARL4A, PKN2, MINPP1, MGAM, IFI44, ME2, SLC27A6, COL6A3, DUSP6, PEG3, RASSF2, TCF7L2, OPA1, NLGN4X

Decreased expression (250):
AKR1C2, AKR1C1, PWP1, CXCL14, CRIP1, KRT7, AKR1C3, MAL, BAMBI, NNMT, KCNJ15, AQP3, SCAND1, THBS2, SAT1, PEBP1, TXNDC9, NDRG1, FXYD2, CDK2AP2, ID1, BGN, KYNU, IRAG2, TAF10,
SLC18A1, GLYAT, SLPI, SDC4, EFNA1, TALDO1, GALNT14, TRAF4, SSR4, PKM, DNAJC12, UBE2S, ECM1, CSTB, GSTP1, CARHSP1, SLC47A1, POLR2L, HSD17B10, RALY, POLR2D, TEX10, RAMP1, LBH, GFUS,
ALDH8A1, MEF2C, MALT1, DMTF1, OGDHL, CD9, DNAJC1, MT1F, MZT2A, POLR2E, MAST4, RELB, HSPB1, COX6B1, R3HDM4, COX6A1, PLK1, DNAJB2, EIF4EBP1, NAA10, GMDS, S100A11, GLDC, NQO1, EPS8L2,
KRT17, MT1G, POLR2I, BHMT, PSMD13, RGS13, MT1H, CST3, HOXC6, ELF3, COXFA4L2, GLA, FOLR1, PSMD9, SLC25A46, MT1HL1, PIN4, PYGB, ZGPAT, CPNE1, SHC1, HYAL1, TFF1, CXADR, AKAP8L,
ATP6AP1, ENPP1, SNRPB, ERP29, DYNLL1, NDUFB11, LRP4, PPBP, COPE, BTF3P11, KCNJ16, ODC1, GPI, RPL36, CRLF1, NEU1, APOL1, ICA1, SERPINA1, ISOC2, AIP, OFD1, SF3A2, RBM42, BBLN,
SDF2L1, NARF, SLC25A38, RPP40, PA2G4, HMOX1, ETFB, ILK, ALDOA, CD151, TBCB, PLIN3, RRBP1, COL18A1, FCN3, BRMS1, TMEM160, ATP5F1D, TSPAN1, GPX4, ATP6V1F, TFPI2, MAP1S, BUD23, CGA,
YIF1A, CLDN10, TNIP1, PSMD8, PIN1, PXDC1, HOPX, NVL, DNASE1L3, NAGK, QPCT, CNPPD1, POLDIP2, KLRK1, CBR3, AHCY, NPY1R, KRT18, EIF5B, C21orf91, NAP1L4, SLC39A8, NRXN2, ERGIC3, RPS27L,
CLEC2B, KIF3B, FURIN, CTSD, POU2AF1, NR2F6, TUFT1, LCAT, SEC61B, SERPINB6, MRPL17, SALL1, TPI1, BLNK, PMEPA1, LAGE3, PSMB1, MYDGF, MS4A1, UBA1, GSTT1, MRPL57, MXD4, RRAS2, FASTKD1,
MRPS12, CLIC3, SPR, SBNO2, PSME2, ASPSCR1, TKTL1, HRAS, PTH1R, ESR1, SPIB, CLTB, IRF7, AMIGO2, NSFL1C, UPK1B, TMEM214, PPP1CA, SRPRB, MRPL23, PACSIN3, COX7A2, ACTN4, ZNRD2, RETREG1,
RABAC1, ETNPPL, EAF2, ZBED2, RRP8, EIF4A3, RPS5, ARPC3, NANS, FAM174C, MRPL28, CDH2, PLAAT3, IMPA2, DOHH, EEF2, U2AF1, DDR2, PLA2G2D, NSMF, PLPP1, SORD, BMP6, SOD1, TMED9

Link: https://ncbi.nlm.nih.gov/gene/3656
